BRD-K36363294_I-BET151_HCC515_24_h_3.33_um
Homo sapiens, Harmonizome dataset LINCS L1000 CMAP Signatures of Differentially Expressed Genes for Small Molecules

Set type: small molecule perturbation
Association: gene-small molecule associations by differential expression of gene following small molecule perturbation
Measurement: gene expression by L1000 assay

Increased expression (76):
1060P11.3, AAMDC, ABAT, AKR7A2, ALDH3A2, ALDOA, ALDOC, ASMTL, BEX1, C14orf132, CCNG2, CEACAM1, CELF2, CIRBP, CLGN, CPNE3, CRIP2, CTSA, CXADR, CYFIP2, DLD, DUSP1, FKBP1B, GABARAPL2, GALC,
GDE1, GPX2, GSN, H1-2, H2AC11, H2AC6, H2BC12, H2BC12L, H2BC21, H3C10, H4C8, HK1, ID1, IFI27, IFI6, INSM1, IQGAP1, LAMP2, LRPAP1, LXN, ME1, MYO6, NEBL, NQO1, NRCAM,
OSBPL10, OSTM1, PBX3, PCCB, PCDH9, PCM1, POLD4, PRAF2, RHOA, ROBO1, SLC12A2, SQSTM1, STN1, STOM, STXBP1, SULT1C2, TAX1BP1, TMEM50A, TMSB15A, TPD52L1, TPP1, TUBA1A, TXNRD1, UCP2, USP6NL,
VAT1

Decreased expression (110):
C1S APOBEC3B NMI STEAP1 MT1M G0S2 IGKV1-5 HMGB1 MDK INAVA NR1H2 PLK1 SLC39A8 CXCL8 GALNT3 TFAP2A RGS2 MCM4 SLC1A3 C7 AQP3 CCNB2 SORBS3 LGALS3BP MFAP4
FOSL1 CEACAM6 COL6A2 FABP5 SUV39H1 RRM2 FCGRT CXCL14 LEFTY1 FBLN1 S100A2 HOPX FHL2 SLPI GLUL TRBC1 SERPINA1 COL4A2 DCN BIRC5 USP1 VSNL1 IGL IFI16 SERPING1
NIBAN1 TFPI2 ECM2 TOP2A ZWINT BDH1 CILP TNFAIP6 SPRY2 FKBP11 CHRNA9 IGKV4-1 PLAUR FABP7 THBS4 PDE4B C1R TSPAN8 ZFP36L1 RARRES2 FOXF2 FAS LPAR1 IPO5 PYCR1
TPM4 P3H2 IGLV2-23 C3 EVI2A SLC25A37 IGF1 F3 COL4A1 VCAN CCNA2 PCOLCE IPO13 PLTP PAICS AEBP1 LOX WNT5A LTF IGHM MAFB KRT17 SERPINB2 CDK1 GBP2
MYC IGF2BP3 RAB25 SPARC IGLJ3 CXCL1 POLE2 STEAP3 SPARCL1 SRSF6
